# BRD-A19500257_geldanamycin_BT20_3_h_0.04_um

Organism: Homo sapiens
Source: Harmonizome dataset LINCS L1000 CMAP Signatures of Differentially Expressed Genes for Small Molecules
Set type: small molecule perturbation
Association: gene-small molecule associations by differential expression of gene following small molecule perturbation
Measurement: gene expression by L1000 assay

Increased expression (49):
- 1060P11.3
- BAG3 (BAG cochaperone 3)
- CCL5 (C-C motif chemokine ligand 5)
- CDH1 (cadherin 1)
- COL1A1 (collagen type I alpha 1 chain)
- DLK1 (delta like non-canonical Notch ligand 1)
- DNAJA1 (DnaJ heat shock protein family (Hsp40) member A1)
- DNAJB1 (DnaJ heat shock protein family (Hsp40) member B1)
- EFEMP1 (EGF-like fibulin extracellular matrix protein 1)
- EIF5A (eukaryotic translation initiation factor 5A)
- FAS (Fas cell surface death receptor)
- FCER1G (Fc epsilon receptor Ig)
- FOLR1 (folate receptor alpha)
- GREB1 (growth regulating estrogen receptor binding 1)
- HACD3 (3-hydroxyacyl-CoA dehydratase 3)
- HERPUD1 (homocysteine inducible ER protein with ubiquitin like domain 1)
- HSP90AA1 (heat shock protein 90 alpha family class A member 1)
- HSP90AB1 (heat shock protein 90 alpha family class B member 1)
- HSPA1A (heat shock protein family A (Hsp70) member 1A)
- HSPA6 (heat shock protein family A (Hsp70) member 6)
- HSPA8 (heat shock protein family A (Hsp70) member 8)
- HSPD1 (heat shock protein family D (Hsp60) member 1)
- HSPH1 (heat shock protein family H (Hsp110) member 1)
- IFI27 (interferon alpha inducible protein 27)
- IGKC (immunoglobulin kappa constant)
- IGKV1-5 (immunoglobulin kappa variable 1-5)
- IGKV4-1 (immunoglobulin kappa variable 4-1)
- IGL (immunoglobulin lambda locus)
- IGLJ3 (immunoglobulin lambda joining 3)
- JCHAIN (joining chain of multimeric IgA and IgM)
- JMJD6 (jumonji domain containing 6, arginine demethylase and lysine hydroxylase)
- JUN (Jun proto-oncogene, AP-1 transcription factor subunit)
- KLF4 (KLF transcription factor 4)
- LAPTM4B (lysosomal protein transmembrane 4 beta)
- LDLR (low density lipoprotein receptor)
- LPL (lipoprotein lipase)
- LUM (lumican)
- MSX1 (msh homeobox 1)
- MTDH (metadherin)
- PDPN (podoplanin)
- PDZD2 (PDZ domain containing 2)
- PLIN2 (perilipin 2)
- PPP1R15A (protein phosphatase 1 regulatory subunit 15A)
- SPON1 (spondin 1)
- SPON2 (spondin 2)
- STC2 (stanniocalcin 2)
- STK39 (serine/threonine kinase 39)
- TYMP (thymidine phosphorylase)
- WT1 (WT1 transcription factor)

Decreased expression (24):
ADIRF, APOLD1, CCN1, CDKN1B, CEACAM6, CLU, CPB1, CSGALNACT1, GGH, GPM6B, HES1, IGF2BP3, JAG1, LOXL2, MMP9, MTSS1, NTRK2, PAN2, PCP4, SOX9, SPARC, SPOCK1, TFAP2A, TNC
